# Sildenafil-420 mg/kg in Water-Rat-Liver-1d

Organism: Rattus norvegicus
Source: Enrichr library DrugMatrix
Set type: genes differentially expressed in rat or human cells and tissues after a compound
Resource: https://ntp.niehs.nih.gov/drugmatrix/

Up-regulated or higher (300):
Hspb8, Aif1, Nsmce1, Cmbl, Fcf1, Cdh1, Psmd13, Cxcl10, Decr1, Osgin1, Nme2, Rexo2, Rpl32, Mrps25, Irf1, Acsl4, Ccl5, Asgr2, Pccb, Micos10, Npc2, Larp4b, Lamtor4, Mrps33, Akr1a1,
Rps8, Tubb4b, Echdc2, Gclm, Yrdc, Apoa1, Khk, RT1-Da, Luc7l2, Ftcd, Tyrobp, Pgam1, Eif2s2, Guk1, Sec11a, Atp5mc1, Ccdc12, Tmem223, Ndufb8, Icam1, Mat2b, Mrps23, Mrpl18, Pbld1, Psme1,
Bola1, Ndufb11, Chmp5, Akr7a3, Pef1, Acaa1b, Cstb, Rps20, F5, Lyplal1, Rps15, Gtf2h5, Pts, Nipsnap1, Ubl4a, Sert1, Hspa8, Mrps12, Anapc11, Tacr1, Ces1c, Tmem147, Sult2a1, Wdr83os, Mrpl53,
Ibsp, Naxd, Tmem208, Serpina7, Mrpl28, Lamtor1, Rps11, Pc, Nfe2l2, Gsta3, Commd5, Kgd4, Dctpp1, Timm10, Adi1, Cisd1, Gclc, Uxt, Kmo, Cxcl1, Tfrc, Apoa2, Mrps18b, Gnpnat1, Mad2l2,
Tuba1b, Eif2s1, Cd74, Cib1, Psmb3, Lsr, Prodh2, Cops9, Psmb4, Tbca, Arg1, Mrpl14, CES5, Stat3, Slc22a7, Snx3, Mdh2, Stmp1, Cyp2e1, Psma2, Mtrf1l, Hspe1, Plac8, Mrps7, Atp5f1a,
UGT1A6, Insig2, Cox14, Cyp3a18, Rpl39, Acadvl, Pfdn1, LOC690768, Cox7a2l, Pdcd6ip, G0s2, Rpl13a, Ciao2a, Sult1a1, Tmt1a, Atp6v0b, Snrnp25, Polr1h, Esd, Amfr, Sod1, Akr1d1, Mif, Hikeshi, Pdia5,
Phb2, Cox19, Polr2c, Rbbp7, Timcc, Rbks, Nme3, Txn1, Rab11a, Nedd8, Ephx1, Usp3, Psme2, Sdhd, Tpt1, Jagn1, Psmc2, Psmc4, Bola3, Alas1, RGD1561181, Tnf, Erlin1, Popdc2, Igfbp2,
Srsf5, Dram2, Fmo5, Orm1, Crb3, Sar1b, Palmd, Nqo1, Ccl2, Gsr, LOC302085, Lgals8, Abcb6, Rpl23, Glyatl2, Psmd2, C1qc, Usp5, Tgoln2, Acaa2, Inmt, Ppp4r3a, Puf60, Churc1, RGD1564906,
Ran, Timm21, Ppcs, Pold4, Tmem50a, Eef1b2, Atp5f1c, Cyp3a23-3a1, Acp3, Higd2a, Psmb9, Rnf139, Nlgn2, Tat, Serpina10, Psma5, Cfi, Ppa1, S100a4, Cmc1, Cyb5a, Selenoh, Gadd45gip1, Creg1, Pfdn5,
Ppp1ca, Fkbp11, Azgp1, Fabp2, Ndufb7, Hmga2, Pdcd2, Rnd2, Psma6, Pop5, Ccs, Gstt3, Gsta2, Gchfr, Cd14, Rps10, Clta, Rps3a, Psmb7, Trappc6a, Haao, Ubxn6, Rex1bd, Bcap31, Pdlim1,
Sdf2l1, Psmd3, Dmac1, Smad5, Psma1, Psmb10, Hprt1, Msrb1, Clpx, Hadh, Rmnd5a, Glod5, Grhpr, Aox1, Ndufa5, Slc22a1, Slc22a18, Tmem256, Cd63, Tmem14c, Rpl35a, C18h18orf32, Psmd12, Rcl1, Cct2,
Urah, Id2, Rps17, Emc3, Uso1, Mrps35, Smim26, Eif3g, Nap1l4, Cyp2c22, Psmc1, Dhrs1, Dph3, Alad, Mrpl30, Dcxr, Tars1, Ugdh, Gch1, Hmox1, Grpel1, Tmem205, Ephx2, Auh, Psmc5

Down-regulated or lower (300):
Abcc6, Abhd8, Abi1, Acadl, Acads, Acly, Acox2, Acp2, Acsl1, Acsl3, Acss2, Acyp1, Adh1c, Adipor2, Adora3, Adtrp, Ahcy, Akr1c14, Alb, Aldh3a2, Amacr, Ammecr1l, Ankrd13c, Apcs, Apoa5,
Apoc1, Apoe, Arl8b, Asgr1, Asic3, Atp5mc3, Atp5mf, Atp5pb, Atp5po, Atp6ap2, Avpr1a, Baat, Bckdhb, Bmp1, Bsg, C13h1orf115, C3, C4bpa, C4bpb, C9, Ca3, Canx, Ccl6, Cd302, Cdc42,
Cdc50a, Cdo1, Ceacam9, Cebpa, Cela1, Cib2, Cideb, Clec4f, Clp1, Comt, Cope, Cops6, Cp, Cpb2, Cpn1, Cpq, Crem, Crot, Csad, Csrp1, Cth, Ctsc, Ctsf, Ctsh, Cycs,
Cyp1a2, Cyp2c11, Cyp2c6, Cyp2f4, Cyp4f6, Cyp7a1, Ddc, Dgat2, Dhtkd1, Dio1, Dmgdh, Dnajb9, Dpys, Dstn, Ebp, Echdc1, Echs1, Egfr, Emc10, Enpep, Enpp2, Erlec1, Ethe1, F10, Fabp1,
Fabp7, Fads1, Fads2, Fah, Fasn, Fbp1, Fbxw5, Fetub, Fgb, Fmo1, Fmo3, Fndc3a, G6pc1, Gamt, Gbe1, Gc, Gck, Gckr, Ghdc, Gjb1, Gnmt, Gpha2, Gstm1, H1f0, Hacl1,
Hal, Hao2, Havcr1, Herpud1, Hnrnpm, Hp, Hrg, HSD3B, Hsd3b7, Hspb3, Idi1, Igfbp3, Inhbe, Ip6k1, Itih3, Ivd, Ivns1abp, Katnbl1, Kcna2, Kctd6, Klf9, Pnp, Kynu, Lamp2, Lcat,
Ldha, Ldhal1, Ldhd, Lipc, LOC120101643, Lypla1, Mgat4b, Mgst1, Mpc1, Mpnd, Mrps5, Msmo1, Mst1, Mtarc1, Mtarc2, Mvd, Mxd4, Myd88, Ndufb10, Ndufb5, Nfatc4, Nfib, Nipsnap3a, Nit2, Nnt,
Npm1, Nrep, Nsdhl, Nt5e, Nudt4, Oaf, Otc, P4hb, Pabir1, Pacc1, Pah, Pck1, Pdia3, Pdia4, Pecr, Peli1, Pemt, Perp, Pex13, Pfkfb1, Pgap6, Pgk1, Pgrmc1, Pgrmc2, Pigr,
Plg, Plpp3, Pmpca, Pmvk, Pon1, Pon2, Ppp1r3c, Prdx4, Psmg1, Pttg1ip, Pxmp4, Rai14, Rarres2, Rbm25l1, Rbm39, Rbm8a, Reln, Retsat, RGD1309362, RGD1565157, Rida, Rnase4, Rnf10, Rnls, Rpl10,
Rpl10a, Rpl6, Rps19, Rpsa, Rrp7a, S100b, Sdf4, Sdhb, Sec11c, Secisbp2l, Selenop, Serpina11, Serpina3c, Serpina3m, Serpina3n, Serpind1, Serpini2, Shfl, Shmt2, Sigmar1, Slc10a1, Slc25a10, Slc25a30, Slc2a2, Slc37a4,
Slc38a3, Slc7a12, Slco2b1, Sparc, Spcs3, Srd5a1, Ssr2, Ssr3, St3gal6, Stac3, Stard10, Stt3b, Suclg1, SULT1C1, Sult1e1, Sypl1, Timm8a1, Tle5, Tln2, Tmbim6, Tmed2, Tmed9, Tmem176a, Tmem97, Tollip,
Tram1, Tsc22d1, Tsen34, Tspan12, Ttc13, Ttn, Txnip, Ugp2, Ugt2b15, Upb1, Uqcrc2, Uqcrh, Urod, Use1, Vamp4, Vdac3, Vkorc1, Vps51, Vtn, Wbp1l, Xpo7, Xylb, Zfp260, Zfp36l1, Znrf1
